Organism: Homo sapiens
Source: BioGRID ORCS
Library: Toronto Knockout version 3 (TKOv3) (CRISPRn, knockout, Cas9)
Format: Pool, positive and negative selection
Genes scored: 19012
Analysis: RANKS
Hit criterion: Score.2 (FDR) <= 0.05
Study: Benslimane Y (2020), PMID 32755594

Hits (392):
HGC6.3, ACSL4, CDIPT, COPE, RECQL5, TLE4, GTPBP2, RNASEH2B, ATP2A2, DAXX, RANBP1, SNF8, WDR5, KPNA4, KPNA3, USP9X, MCMBP, MVD, KPNB1, INTS3, ATXN7L3, HARS1, DDX55, DNM2, INTS9,
PSMA7, RAD17, ERCC2, TKTL1, DDX11, MMGT1, PREB, PPIL1, HMGCS1, ADIPOR2, POLR3H, GCH1, GNB1L, RNASEH2A, DDX47, RBM5, GTPBP1, UMPS, CDC20, MPHOSPH10, RABGGTB, DNAJC9, KIF18A, TUBGCP2, DHDDS,
METTL3, PTPN23, MAD2L2, NAA25, VPS13D, WARS1, BAG6, OTUB1, PCYT1A, MKLN1, TBCD, SPC25, TSEN54, EIF4E2, YARS1, WDR75, ATP6V0A2, FANCG, RFC3, SGF29, MAEA, TKT, FBXW11, RPAIN, SMARCAL1,
SNORD95, WDR26, ZNF217, CPSF3, KDSR, RAD51C, PSMD14, VARS1, AMBRA1, ATP5PF, CPSF2, GPN2, OTUD5, RBM14, RBM14-RBM4, DDX42, FECH, PAFAH1B1, PHB2, YWHAE, MAT2A, ENO1, NEK5, TAF6L, TSC2,
TTC27, ADSL, ALG1, DDX27, TEN1, NHLRC2, ORC4, TRIM28, VMP1, NUP188, GFPT1, MCM4, ARID1A, FBXW7, OSGEP, TELO2, XRCC3, FPGS, DIDO1, FANCD2, PTS, GTF3C2, PSMC3, DGCR8, EEF1A1,
RPP40, SMG7, GLRX3, CDKN2AIP, H3C6, MYO18A, RING1, MAN2B1, PDCD2, GET1, SPOUT1, DDX1, RIF1, CIMAP2, ZBED2, DCTN1, GTF3C4, HJURP, PISD, USP7, FTSJ1, RRP1, CTC1, ATP6AP1, RNF126,
FANCA, POLR2A, YTHDF2, MNAT1, RAB44, EXOC3, FH, VPS33A, ZBTB11, B3GNT4, CPOX, CCT5, NANS, PIK3C3, RXRA, RBBP4, STYX, DCTD, MARS1, RERE, TMEM184B, UROD, ZNF608, ATR, CDH8,
RPP21, TRAF2, SLC26A11, RACGAP1, ADORA1, NELFB, NFRKB, PTPMT1, SRBD1, PRIMPOL, COPS3, TCF4, IPO9, RTEL1, HAPSTR1, POT1, OXER1, PCYT2, STARD3, GTF3C5, DOLK, DPH1, FANCC, IARS1, SPR,
TIMELESS, GUCA2B, CNOT9, TRAPPC3, TAF1C, GCLC, RAN, RPS18, BRPF3, GMIP, PKM, BBOF1, PTBP1, SLF2, ZMYND19, EXOC7, GID8, MED25, SLC52A2, VPS16, ZPR1, BANF1, FIRRM, GARRE1, ZC3H13,
MLLT1, MOCS3, NAT10, SPOP, RBM12, RNASEH2C, CLMN, CREB1, SOD1, TCF3, TNC, TUT1, UBA3, BCCIP, LSM7, HNRNPK, IFNW1, RNF25, ADAD2, FNTB, TDRD10, XRN1, CSNK1G2, EXOC2, SRRM1,
UTP6, YWHAG, FANCF, ISG20L2, LAMTOR2, MAD1L1, UBE3D, FAAP24, DDX20, DEAF1, EIF2S3, EPS8L3, HUS1, SNAPC5, UBA52, WDR24, YKT6, CMTR1, NKAP, CENPX, ELP6, FANCL, RBM10, RPS4X, CTU1,
GAPDH, INTS7, DPH3, H2BC13, IRGQ, METTL4, MSI2, STN1, PFDN2, SYT7, RXRB, SNRNP40, UXS1, POLRMT, SSH2, ATG2A, ATP6V1B2, FAAP100, C5orf34, CIAO1, PRSS48, SLC24A1, UTF1, VPS45, IREB2,
ZBTB35, BPIFC, FANCE, NPC1, RAD51D, CYB561A3, FREM3, SLC25A47, TTI2, WDR1, AAAS, AKR1E2, APEX2, CSK, MUC5AC, NISCH, NVL, PCGF1, PKMYT1, SLC39A7, TAF1B, DDX49, FAAH, MTMR4, ZFR,
NOLC1, NSMCE1, PRR12, ZBTB16, B3GALT4, ELP2, RCCD1, SLC10A4, SRPK1, COPS7B, DSCC1, SRP19, ADAT3, CHRDL2, EEFSEC, NOC2L, TF, BCS1L, BEAN1, MIDEAS, KRT74, KRTAP4-6, NHERF4, SLC39A4, CCDC3,
GLMN, PTEN, TRIP4, UBE2H, PARP12, PPIG, RBM15, BCOR, KCMF1, C17orf107, CLCNKB, HELB, MIEF2, URM1, CHMP7, PAGE1, RPP38-DT, KLB, PPRC1, COL6A3, GPBAR1, IQSEC1, KRTAP13-3, PALM, PHC1,
LCMT1, MANF, SMC6, TK1, XPNPEP1, C16orf78, CENPN, KRTAP4-9, LCE1E, TRAPPC11, CCNB1, IL4I1, KLHDC4, PLAA, PSMF1, PXN, PPP3R1

Screen: Increased/decreased drug resistance in NALM-6, Resveratrol 16.0 µM
KO of hit genes with a negative RANKS score sensitizes cells to resveratrol, KO of hit genes with a positive RANKS score increases resistance to resveratrol
Cells: NALM-6 (Pre-B Acute Lymphoblastic Leukemia Cell Line)
Setup: Drug Exposure, 15 Days, Resveratrol 16.0 µM
Phenotype: response to chemicals
